thioridazine-5916
Homo sapiens, Enrichr library Old CMAP

Set type: genes differentially expressed after treatment with a drug or compound
Resource: http://www.broadinstitute.org/cmap/

Up-regulated or higher (100):
AAGAB, AAMDC, ACACB, ADCK2, AIPL1, ALDH2, ALDOB, AMH, AMPD1, ATF3, ATP6V0A1, ATP9A, BCL11A, CACYBP, CASP1, CCNK, CD4, COL11A2, COL21A1, COL6A1, CSF1R, DENND5B, DICER1, DNAJC4, DUSP4,
EDNRA, EFNA3, ENTPD1, ERCC2, ERN2, EXTL3, FBXO21, FGF6, FLJ22184, GOLGA2P5, GPR143, GPR161, GPRIN2, H4C5, HOXC10, ICAM1, IDI2-AS1, IL17RC, ING1, IRS2, KANSL1L, KCNAB2, KLF6, KLHL24, LAT2,
LINC00260, LOC157562, MAP4K2, MAPK7, MARK4, MCL1, MSMB, MST1, MYL4, NECTIN3, NR2E3, NUMA1, OR7E47P, PARP3, PDK4, PLD1, PPARD, PREX2, REST, RFPL3, ROCK2, S100A13, SAPCD1, SATB2, SCAND2P,
SEMA7A, SERGEF, SERPINA5, SLC10A1, SMAD3, SPN, SRD5A3, TCTN2, THRAP3, TJAP1, TMEM259, TNFAIP1, TRAK1, TRMT44, TSC22D3, TUBGCP2, USP48, WDR55, ZBED4, ZBTB1, ZC2HC1C, ZFP36L2, ZKSCAN3, ZNF202, ZZEF1

Down-regulated or lower (100):
HMHB1, ABHD17B, ZNF862, DNAAF11, FAM169A, LILRA6, TFF2, PMFBP1, RAB33A, TM4SF5, LRRC15, HOXB2, MEGF8, KCNS1, TMEM158, MSC, FAM186A, ANKH, CYP4F11, NMRK2, VNN2, NALF2, TUBB2B, WDR25, IGFBP6,
MPP3, TNFSF18, CA5BP1, TRDMT1, CTAGE1, TRIM21, WNT10B, BRINP2, CAMK1D, PRB3, LOC100286895, PARD6A, ASPHD1, FOXN2, CEND1, H3C11, RHBDD3, TGFBR3, ELAVL3, GPR39, NOL10, GSTT4, YY2, LGALS9, CA14,
PRR34, SLC47A1, MYH2, EXOSC1, KMT5A, SLC34A2, ADRA2B, ALS2CL, ENTPD3, SERPINB5, RAB3D, ARMCX2, SLC4A3, ZNF552, FRS3, LOC282997, FFAR2, MAP3K2, MMRN2, GPR68, ETV4, OSMR, LTC4S, WFDC2, ZNF286A,
NKX2-8, CHST8, ZNF365, DUX1, EEF2KMT, NME5, PCDHB12, QSER1, PIGR, GNG13, NT5DC3, PCBP3, IL1RAPL2, SPACA9, SRPK3, NDUFAF5, SLC6A20, ABCB9, NEUROD4, B3GNT4, LOC100288941, H2AC4, ADRB2, CRYAB, PCDHB13
